Organism: Homo sapiens
Source: Harmonizome dataset LINCS L1000 CMAP CRISPR Knockout Consensus Signatures
Set type: gene perturbation
Association: gene-gene associations by differential expression of gene A following perturbation of gene B
Measurement: gene expression by L1000 assay

Increased expression (248):
JCHAIN, PLAT, TSPAN8, PDGFRA, SPARC, NID1, LGALS13, WNT5A, METRN, C7, MATN2, EEF1A2, PTCH1, COL14A1, IGF1, AKR1B10, PCGF2, CLCA1, FOXF1, DLK1, IFI16, CRISPLD2, TSPAN4, SPINK1, NHS,
STON1, OLFM4, KANK2, FABP1, SPON1, TXLNA, SPARCL1, ADO, ATP10B, RGS5, DPYSL3, HEPH, MYLK, PBX1, FXYD6, UGT2B17, RPS4Y1, TNS1, SELENOP, TBX3, ADCY3, ACTG2, A2M, ANPEP, EPHB2,
BST2, SORL1, WT1, COL6A2, MTMR11, COL4A6, PLA2G2A, SPC25, ETS2, FBXO21, SUCLG2, NELL2, TCF21, MX2, BMI1, MYO1D, NSG1, DEFA5, SLC26A3, HLA-DPA1, PIP4K2B, DES, HOXB6, SUB1, ENPP2,
RAB33A, KIF18B, SLIT2, KLHL23, KRT20, SFRP1, CTSC, HDAC1, LAMA2, CDC42BPB, LAPTM4B, TNS3, PTGER3, CFTR, COL6A1, FBXO11, SYNM, ADAMDEC1, JPT1, HLA-DRA, PLN, AGRN, WASHC4, DEFA6, PLK1,
DGLUCY, GABRE, IGF2BP3, C1QB, CTSH, SYNGR3, FGF13, ZCCHC24, PRDX2, DLGAP5, TMEM255A, FRZB, DNAJA3, MST1, TFAP2C, CD320, ANXA6, SAP30, MYH11, NR2F1, MFAP4, FBXO5, CDCA3, CD99, FUT8,
ZBTB18, COL18A1, KRT8, LEPROTL1, SMTN, KRT18, DHRS2, ITM2C, LTBP4, VPS72, NEFH, STXBP2, SEPTIN10, HNRNPA3, IL13RA2, GOLGA8A, IMPA2, CHRDL1, EIF1AY, AURKB, UBL4A, COL15A1, BCHE, CPVL, LIG1,
DCHS1, CPS1, RAB20, SI, TPM2, HHEX, GPR161, GATM, DMD, ESPL1, VWF, HAT1, PAN2, FERMT1, FABP6, CCL21, PFKM, BIRC5, CXCL14, RARRES2, GAS1, SST, BHLHE40, SELENBP1, COL4A5,
KIF20A, RUVBL1, CFH, MDFIC, SLC37A4, PLSCR4, CD53, THYN1, GOLM1, IARS2, WFS1, KIF4A, POF1B, CD93, NAT1, SVIL, ENTPD1, ELP1, HMGB3, APOA1, C1R, GAB2, B3GNT1, CYP3A5, CDC45,
ARID4A, ACE2, POU2AF1, KCTD14, LAMA4, MEIS2, MAGEA3, KIF23, HMG20A, ATP6V1D, ADAM19, AZF1, SPEN, EGR2, SLC16A5, L1TD1, MAGED1, GSTM2, RNPEP, PPP2R5A, COL5A1, KIF1B, LGALS4, CHEK2, MEP1A,
CHP2, ACKR2, HOXB7, PTGDS, NEIL3, PKP2, DNASE1L3, XPO7, CRIP1, NES, SUPT16H, ECH1, ZNF217, DLL3, NDN, PDGFD, CDC20, NAAA, TOP2A, ADGRG2, IL27RA, ACOT7, SDHD

Decreased expression (250):
TIMM22, CHAC1, ASS1, HSPA1A, MAP7, HSPB1, GABRP, CYP1B1, LTF, POLR2D, TACSTD2, ZIC1, PERP, BTF3P11, PTK2B, DEPTOR, S100A8, CSTA, SMURF2, EYA2, F3, IKZF1, GADD45A, CXCL8, TPD52L1,
IL1RN, RND3, KRT19, PROM1, CRYAB, TFPI2, ANXA1, VTCN1, PRKAR2B, HTRA1, ZNF91, CP, NFATC3, NPIPB3, MMP9, DKK1, VEGFA, COG7, SH3YL1, G0S2, ADM, BBX, CALB1, NUDT9, PITX3,
AKR1C2, CYBB, DEPP1, ATP8B1, AGTR1, CTSD, SAT1, ABLIM1, CASP2, ALDH8A1, STC2, EMX2, BTG1, CYBA, FABP5, CLIC3, INHBA, SERPINB2, EIF2S3, IFRD1, PCDH9, AK1, FTH1, GPRC5A, ELF5,
RAB14, NRCAM, MMP7, VAV3, SSR3, KRT23, SPINK2, IPO13, BASP1, POLR2J2, MICAL2, DSP, ZNF160, DLX5, SERPINA3, TRAPPC6A, SCGB2A2, SLC2A6, CEBPG, RASGRP1, FNDC3B, PLAAT3, SIGLEC15, LYN, GALNT1,
LRRN3, ARL4C, CA12, ZBTB38, POSTN, EPCAM, ASAP2, EFHD1, ZNF721, ADIPOQ, PLPPR4, ARMCX3, INSM1, PTHLH, WSB1, TRPS1, SLC5A6, RGS10, SLC6A14, S100A9, NFAT5, SIX2, SOD2, LCN2, GNAS,
DUSP1, GBE1, SRPK2, ARHGAP22, CHI3L1, ALOX5AP, PPP1R1A, ANGPT1, SCN3A, CLDN8, HSPA6, POLR2J, KRTAP1-1, KDM5A, SWAP70, KLHL24, WASL, TSC22D2, ZNF331, TRIM29, MT1M, CBFA2T3, SQSTM1, PLOD2, PPBP,
EIF5A, HEBP2, GLUL, TGFA, CTTN, BBLN, LEPR, NMRK1, CXCL5, CERT1, LARP6, SLC1A3, ATF3, NRIP3, NUAK1, PTP4A1, EHF, LOX, ATP6V1F, CARMIL1, PIK3C3, CSRP2, DNMT3A, ESRP1, OAT,
TARP, PTGS2, FOS, WARS1, DNAJC2, AZGP1, ZNF43, GARS1, CLEC5A, IER5, PLK2, KRT7, FBXW12, HAUS2, SRSF10, SIRPA, ZNF611, CX3CR1, FYB1, CITED2, PSMD5, CADM1, RIPK2, JUNB, RGS4,
AVPI1, SLC38A2, CHP1, KLF9, TSPO, SLC2A10, HDAC9, BPGM, DDIT3, PXDC1, TPBG, TIPARP, GAP43, SCAF4, NT5E, SLPI, H2BC5, SLC35D1, XIC, BRD2, ARHGEF2, FGF1, RGS17, TLK2, CYP17A1,
NDRG1, ENPP1, HCRTR1, ATP1B3, MAP9, FAM107A, FST, NUPR1, MYO1B, ASNS, ARAP2, NEAT1, CEMIP, AMPD3, RNF141, PTPN7, PLIN1, LXN, HSP90AA1, CD84, SLC17A5, ADRB2, TCF7L1, ANKRD11, KLF5

Gene list: H2AC11
H2A clustered histone 11 (NCBI Entrez Gene Database, 8969)
Link: https://ncbi.nlm.nih.gov/gene/8969
